Organism: Rattus norvegicus
Source: Enrichr library DrugMatrix
Set type: genes differentially expressed in rat or human cells and tissues after a compound
Resource: https://ntp.niehs.nih.gov/drugmatrix/

Up-regulated or higher (293):
Ethe1, Mtarc1, Rpsa, Mst1, Fmo1, Rnf128, Ammecr1l, Usp18, Tpt1, Avpr1a, Stmp1, Carhsp1, Rrbp1, Pitpnb, Adora3, Akr1c3, Cnn3, Gsta3, Smpd1, Oxa1l, Adtrp, Serpind1, Bsg, Ninj1, G6pc1,
Rps15, Sult1e1, Fahd2a, Fetub, Idi1, Ddc, Ppp2r5e, Cyp2e1, Ibsp, Cavin3, Fads2, Prodh1, Mmd2, Ca3, Masp1, Sult1a1, Rpl39, Atp5po, Slc19a2, Ip6k1, Akr1c14, Mpc1, Slc22a7, C1qbp, Sult2a1,
Tm9sf4, Hsd17b2, Pdia5, Nsdhl, Bri3, Herpud1, Lypla2, Slc22a18, Baat, Tat, Reln, Tollip, Ndufs2, Cyp2f4, Sephs2, Smad5, Ppp3r1, Akr1d1, Plpbp, Fads1, Pyroxd2, Atp5f1c, Lcat, Pex5, Pmpca,
Park7, Cyp1a2, Mphosph8, Slpi, Pcca, Fmo5, Cdo1, Use1, Tagln2, Cyp2a2, Ptpn11, Fbp1, Agt, Gabarap, Depp1, Stradb, Os9, Shmt2, Mgp, Leng9, Atp5f1d, Yars1, Icam1, Ap2m1, Plekhb1,
Rdh7, C2, Rab29, Stat3, Asic3, Pgcka1, Fgfr2, Uba2, Micos10, Etfb, Abhd2, Pck1, Tspan31, Aox1, Slc10a1, Gls2, Srd5a1, Tmem183a, Fth1, Pcolce, Mvk, Rnasek, Cyp4f6, Lhpp, Nme3,
Gusb, Ptgr1, Ang, Popdc2, Mfn2, Msmo1, Ndufb7, Kti12, Fahd1, Cpap, Pld2, SULT1C1, Clta, Nop10, RGD1565157, Pon1, Itih3, Gjb1, Pdlim1, Kmo, Ltbp4, Nrbp2, Lgals8, Upb1, Pgls,
Serpina3n, Tsen34, Ctdsp1, Akr1a1, Ctsf, Pole, Pnrc1, Prelid1, Adh1c, Trappc13, Apoa5, Apoc1, Yipf1, Scarb1, Mif, Ahcy, Sft2d2, Zfp36l1, Slc25a30, Rpl12, Alcam, Glod5, Adhfe1, Timm8a1, Cyp51,
Mdh2, Scp2, Serpina3m, Cul3, Alas2, Ces1c, Tmem176a, Urod, Vegfa, Maob, Acadvl, Smpdl3a, Oas1k, Sts, Gtf3c5, Lamtor2, Rpl10, Echdc2, Nipsnap3a, Khk, Clu, Apcs, Rmnd5a, Gamt, Grhpr,
Atp6v0b, Wsb2, Serpina3c, Snx3, Lyplal1, Acss2, Ca5a, Rnf10, Pemt, Dpp4, Klf9, Hexa, Dcxr, Tm9sf1, Snw1, Sert1, LOC120102456, Ephx2, Aadac, Aadat, Dio1, Adh4, Hmga2, Vkorc1, Tmem53,
Nherf1, Comt, Pon2, Dclk1, Cpn1, Plcg1, Osgin1, Atp5mc2, Cops9, CES5, Eci3, Sparcl1, RGD1564906, Ube2b, Med23, Lipc, Lsr, Ugt2b15, Psenen, Pabir1, Hrg, Cd14, F10, Gstp1, Degs1,
Ece1, Emc10, Ugdh, Hsd17b6, Selenbp1, Vtn, Tars1, Cyp2c6, Gucy1b2, Apoe, Fdft1, Tacr1, Fcgrt, Gsta2, Ppp2cb, Cox18, Gnmt, Fah, Lamp2, Asgr1, Sparc, Amacr, Dpyd, Asgr2, Rpl29,
Macrod1, Slc66a2, Furin, Nlgn2, Ivd, Pttg1ip, Sypl1, Aldh3a2, Dus1l, Eif5, Stard10, Cyp2c11, Slc30a9, Pmvk, Slco2b1, Retsat, Fabp7, Sod1

Down-regulated or lower (307):
Hal, Ppa1, Nupr1, Psmb3, LOC690768, St3gal6, Acsl4, Ndufb8, C18h18orf32, Calm2, Lmbrd1, Smim14, Banf1, LOC366772, Pdia4, Psme1, Slc27a2, Prdx1, Eif3g, Dars1, Sigmar1, Cyp7a1, Spcs3, Rpl32, Ran,
Timm10, Cdh1, Ces1e, Hsbp1, Tmed2, Reep6, Sec22b, Golga7, Sdcbp, Dnajc15, Esd, Dnajc3, P4hb, Map2k5, Acox2, Psmb10, Atp5mc3, Sec11c, Ubl4a, Gemin6, Cdh17, Plac8, Psmd2, Desi2, RGD1565889,
Fam98a, Pfdn1, Pecr, Vdac3, Polg2, Peli1, Ddx6, Serping1, RT1-Da, Mrpl18, Pnp, Myd88, Tmem14c, Sec11a, Bzw1, Hadh, Dctpp1, Txn1, Ldhal1, Inmt, Psmb7, Acsl1, Tubb4b, C4bpb, Tsku,
Cpeb4, Babam2, Manf, Btg2, Fmc1, Rnh1, Atp5f1a, Shfl, Perp, Ppp2r1b, Tsc22d1, Cib2, Msl2, C1qa, Mrps5, Alb, Atp5pb, Slc40a1, Csrp1, Sdf2l1, Hsd17b12, Tcp1, Gstt3, Cbs, Psme4,
Gda, Pfdn5, Psma4, Stac3, Hmgn1, Psma5, Uox, Tram1, Ddx27, Adipor2, Psma6, Rps6, Sod2, Hypk, Psmd4, Selenop, Rdh16, Mal2, Papss2, Tmem126a, Ctsh, LOC679725, Cd302, Psmb2, Rbm8a,
Orm1, Rnls, Cyp3a18, Tbca, Ccl6, Dstn, Tmed7, Rnase4, Ndufa3, Necap1, Sccpdh, Rps19, Rcl1, Tbce, Swi5, Snx5, Hspa8, Kdelr2, Crot, Sub1, Tob2, Slc25a25, Ccdc47, Acly, Fasn,
Bckdhb, Hacl1, Cfi, Ciao2a, Serpina10, Bola1, Pdia3, Fbxw5, Sdhb, Uso1, Hspa5, Rps11, Mat1a, Arl1, Sar1b, Vps51, Inhbe, Psmc5, Slc37a4, Atp1b1, Csad, Slc7a9, Stap2, Gsap, Rpp14,
Eef1b2, C9, Slc22a1, Hspb3, Prpsap2, Fkbp11, Aif1, Tmem256, Canx, Cycs, Tmed9, Spp2, Creld2, Prdx4, Osbpl9, Stt3b, Agxt2, Aspg, Npm1, Apoa2, Rps20, Selenow, Mpdu1, Rnf5, Tyrobp,
Rnd2, Psmb9, Hspe1, Gars1, LOC685548, Insig2, Akr7a3, Eif2s1, Cideb, Serp1, Acaa1b, LOC100910973, Thada, LOC120101643, Mrps23, Cmbl, Tceal9, Atp5mf, Ostf1, Hao2, Pklr, Gstm1, Grpel1, Rnf7, Rps8,
Dhrs1, Gbe1, Cth, Ndufb11, Rpl6, Ebpl, Rbp1, Smim7, Arhgef19, Fgb, Unc50, Mgst1, Tnf, Stat2, Fabp1, Uqcrh, Gc, Eif4e, Plk2, Adra2b, Ldha, Psme2, C1s, C4bpa, Cd74,
Nipsnap1, Gck, Cyp2c22, Cxcl12, Cyp3a23-3a1, Bet1, Ier2, HSD3B, Id2, Acta2, Eif2s2, Abcb11, Mrpl17, Dusp2, Isca2, Erp29, Adi1, Rab11a, G0s2, Mrpl15, Kynu, Cox14, Gadd45a, Cox7b, Nedd8,
Tuba1b, Ephx1, Rps17, Ppcs, Tmbim6, Nudt4, Dcaf4, Il6st, Rps10, Rpl23, Ppp1r3c, Pah, Samm50, Dpys, Kcna2, Psma2, Mtch2, Lamp1, Cd63, Tmem50a, Azgp1, Ftcd, Eif4a1, Cldn3, Pgrmc1,
Rps3a, Ctss, Mrps35, Ube2l6, Cxcl9, Rnaset2, Bkgd

Gene list: Cytarabine-23 mg/kg in Saline-Rat-Liver-5d
